Set: Class Gata3 Reprograms Gain GSE99479 2
Species: Homo sapiens
Database: Enrichr library RNAseq Automatic GEO Signatures Human
Study: GSE99479
Set type: genes differentially expressed between conditions of a GEO RNA-seq study

Up-regulated or higher (250):
AARS1, ACSL1, ACVR1, AHNAK, AKAP13, ALDH1A3, ALDH1L2, ANK2, ANKRD22, ANTXR1, APOBEC3B, AQP1, ARG2, ARHGEF26, ARMCX1, ATF7, ATP1A1, ATXN1L, AUTS2, AZGP1, BCL2L13, BMPR1B, BTG1, C1orf116, C1QBP,
C1RL, C9orf152, CALM3, CAPZB, CCDC88A, CCNY, CD36, CD9, CDC42EP3, CDCA8, CDYL2, CHN1, CLEC3A, CLMN, COL11A1, COL3A1, COMMD3-BMI1, COX7B, CPVL, CREB3L2, CS, CT45A3, CTDSP2, CTSH, DDX60,
DERA, DKK1, DMD, DOP1B, DSP, DTD1, DTX3L, DUSP16, DUSP4, DYNC1H1, EAF2, EGF, EIF4A1, ELOA, EMB, EMP1, EP300, EP400, EPB41L2, ERC1, ERRFI1, EYA2, FAM110B, FBL, FGFR1,
FKBP5, FLRT3, FRK, FSTL5, FZD5, GINS2, GLT8D2, GLYATL3, GPC5, GPR161, GPRC5A, GPSM2, HECTD4, HERC5, HERC6, HILPDA, HIPK2, HMGCLL1, HNRNPA1, HUWE1, IFIT3, IFIT5, IGHV1-24, IGHV4-34, IGHVII-44-2,
IL20RA, ITM2A, ITSN1, KANK1, KCNB1, KIAA0232, KIAA1671, KLF4, KLF5, KMT2A, KMT2D, LAMP3, LCOR, LEF1, LIMCH1, LIX1, LMO4, LRRC31, MACF1, MAFB, MBNL1, MCHR1, MDN1, MICAL2, MIR1915HG,
MX1, MYO1B, NAA11, NBPF14, NBPF19, NCMAP, NDUFS5, NET1, NIPAL3, NLGN4X, NOTCH2, NRP1, NTN4, NUDT4B, NUDT4P2, NXPE3, OAS3, PA2G4, PARP14, PARP9, PCDHB15, PCDHB2, PCDHB6, PDGFC, PDK4,
PEG10, PFN1, PHACTR4, PIK3R1, PLCE1, PLEKHS1, PLIN2, PLSCR1, PLXDC2, PPL, PRDM1, PRPS1, PRR15, PRSS23, PSAT1, PSMB2, PTMS, PXDNL, RBM47, RCAN1, RERE, RIPK4, RP11-651P23.4, RP4-791K14.2, RPL11,
RPL17, RPL24, RPL26, RPL36A, RPL39, RPL41, RPL6, RPS12, RPS26, RPS4X, RPS8, SAMHD1, SCNN1G, SF3B3, SGK1, SHROOM4, SKAP2, SLC12A6, SLC25A18, SLC25A3, SLC2A3P1, SLC6A14, SNRPC, SNRPD2, SNRPF,
SOST, SOX4, SPARC, SPRED2, SRGAP1, ST6GAL1, STON2, SULF1, SYBU, SYNE2, TANC2, TENM1, TENT5C, TET1, TIMP3, TMC5, TMEM164, TMSB10, TMSB4X, TMTC2, TNC, TNFRSF21, TNRC6B, TRANK1, TRIM21,
TRIM29, TSC22D3, TSPAN1, TTC39A, TWIST1, UBR4, UCHL1, UST, VDR, VIM, VPS13D, VSTM2A, WLS, XAGE1A, XAGE1B, XK, XRCC6, YLPM1, ZFHX3, ZNF229, ZNF462, ZNF512, ZNF652, ZNF703, ZNF704

Down-regulated or lower (250):
ABAT, ABCB10, ABCC12, AC024560.3, ACAD8, ACCS, ACTN2, ADAMTS15, ADAMTS19, ADM, ADPRHL1, ADRA2A, AHSA2P, AMIGO2, ANKRD10, ANKRD49, AOPEP, AREG, ARGLU1, ARRDC4, ARSD, ASAH1, ATG16L2, B4GAT1, BATF,
BIVM, C1QTNF6, CA12, CACNA1D, CADM1, CAP2, CARS2, CCDC9B, CCL28, CCNL2, CCNO, CD74, CDC16, CDC20B, CDH10, CERS2, CES3, CFAP119, CFAP263, CGGBP1, CLDN1, CLPTM1L, CLSTN2, CLU, CNTN3,
COL7A1, CPNE7, CPNE8, CREBZF, CTSB, CUL4A, CXCL12, CYP4Z2P, DCUN1D2, DDX31, DNAJA4, DOC2A, EBPL, EGR3, ELL3, ELOVL2, EPB41L3, EPHA4, ESR1, EXOC8, FAM89A, FBP1, FGF12, FGFR3, FGFRL1,
FHL2, FMN2, FMNL1, FMO4, FN3K, FOXJ1, GAGE13, GATM, GBA1LP, GHR, GLB1L2, GLDC, GPC6, GRTP1, GTF2IP20, GYG2, H2BC21, H4C5, HACD4, HERC2P2, HERC2P3, HERC2P9, HEXA, HOXB3, HS6ST3,
HSPB8, IL17RB, IL4R, IRF2BP2, IRX2, ITPRIPL2, KBTBD6, KCNK1, KCNK2, KCNK5, KCNK6, KCTD3, KCTD6, KHDC4, KIFC2, KRT23, L3MBTL3, LAMC1, LAMP1, LARGE1, LBHD1, LDHB, LEPR, LIN7A, LMX1B,
LPCAT1, LRRN2, LRRN3, MAP10, MAP6D1, MAPT, MCF2L, MCIDAS, MKX, MRNIP, MRPS21, MST1, MT-ND2, MYB, NADSYN1, NALF1, NBPF15, NDFIP2, NDN, NECTIN4, NFATC4, NKAIN1, NMNAT2, NNT, NOD2,
NPIPA1, NPNT, NPY1R, NPY5R, NR3C1, NRBP2, NRCAM, NSUN5P1, NSUN5P2, NXPH3, OLFM1, OSMR, OXCT1, P2RY2, PABPC1L, PAQR6, PARD6B, PCCA, PCDHGB4, PCID2, PDCD6, PEAR1, PGR, PHACTR1, PHYHD1,
PLCL1, PLK2, POU2F3, PPARGC1A, PPP1R3B, PPP2R2C, PRPF3, PRRT2, PTGES, QNG1, RAB38, RANBP17, RAP2C, RASA3, RBM20, RBM26, REEP5, RETREG1, RFX5, RIPOR3, RP11-43F13.1, RP4-800G7.2, S100A9, SATB1, SCARA3,
SCIN, SEC31B, SELENOP, SEMA3C, SEPTIN8, SERTAD4, SIPA1L2, SLC12A7, SLC16A1, SLC40A1, SLC46A3, SNX18, SPINK5, SSTR2, STAG3L5P, STC1, STC2, STS, STXBP5L, SUN1, SYT12, TDRD5, TENM3, TFDP1, TFRC,
THAP2, TM9SF2, TMTC4, TPP2, TRIL, TRIM17, TRIM46, TRIP13, TTC14, TTLL3, TUB, TUBGCP3, UBAC2, UBL3, UVSSA, VPS35L, WWC3, XYLT1, ZBBX, ZDHHC11, ZNF117, ZNF251, ZNF474, ZNF484, ZSWIM6
